Gene set: BRD-K64800655_PHA-793887_BT20_3_h_0.04_um
Species: Homo sapiens
Database: Harmonizome dataset LINCS L1000 CMAP Signatures of Differentially Expressed Genes for Small Molecules
Set type: small molecule perturbation
Association: gene-small molecule associations by differential expression of gene following small molecule perturbation
Measurement: gene expression by L1000 assay

Increased expression (33):
CPE, WT1, AZGP1, AKR1C1, TMEM158, CD40, TMEM176B, 1060P11.3, TMEM176A, SPINK4, PTGER4, SPON1, MAP3K5, SERPINB5, SERPINA1, KLF4, AKR1C3, AKR1C2, FRY, FAS, PDGFRA, PAPSS2, IGF1, KCNMA1, TFF1,
PON3, SERPINE2, PTGS1, CDC42EP3, AQP1, ADIRF, SLC27A2, MTSS1

Decreased expression (17):
- AKAP12 (A-kinase anchoring protein 12)
- AQP3 (aquaporin 3 (Gill blood group))
- AZIN1 (antizyme inhibitor 1)
- C1S (complement C1s)
- CITED2 (Cbp/p300 interacting transactivator with ED-rich tail 2)
- COBL (cordon-bleu WH2 repeat protein)
- CXCL5 (C-X-C motif chemokine ligand 5)
- CXCL8 (C-X-C motif chemokine ligand 8)
- DCK (deoxycytidine kinase)
- KRT13 (keratin 13)
- LYPLA1 (lysophospholipase 1)
- PLAC8 (placenta associated 8)
- RAB11FIP1 (RAB11 family interacting protein 1)
- SHANK2 (SH3 and multiple ankyrin repeat domains 2)
- SNAP25 (synaptosome associated protein 25)
- SPP1 (secreted phosphoprotein 1)
- SYT1 (synaptotagmin 1)
